# Autism-Misregulated Eif4G Microexons Higher-Order GSE141599 1

Organism: Mus musculus
Source: Enrichr library RNAseq Automatic GEO Signatures Mouse
Set type: genes differentially expressed between conditions of a GEO RNA-seq study

Up-regulated or higher (250):
Scn7a, Trp53i11, Rasd2, Klhl1, Prss56, Fgf2, Gm4294, Syt6, N4bp2l1, Lrrc28, Itk, Crlf2, Plag1, Ryr1, Crem, Mctp1, Amn, Atf5, Gabrq, Scn9a, St8sia3, Gm3558, Cpeb1, Hs3st2, Cntd1,
Rasa4, Fosl2, Clca1, Lmx1b, Shfl, Cfb, Dusp1, Hax1, Dusp10, Sack1g, Elac1, Ppp1r3f, Leprotl1, Tfap2b, Bdnf, Gm10288, Ebf3, Camk2n2, Jun, Clvs1, Cav2, Gm3248, Map3k13, Hpcal1, Egr1,
Pde8a, Nptx1, Gm8062, Trib1, Sft2d1, Gla, RP23-9C19.1, Gm44609, Ecel1, Spry4, Gm19680, Slc6a17, Gm18180, Adcyap1, Dgat2, Tnfrsf12a, Rfng, Acta1, Plcd3, Gm10155, Gm8925, Hmgcll1, GM20503, Arfgef3, Stard10,
Mast2, Shc3, Zhx2, Pdyn, Akap3, Gng4, Nrn1, Gabre, Gm6579, Kcnt2, Gal, Gm26991, Pgm3, Wnt11, Npcd, Gm7638, Rps2-ps13, Gm9602, Ddit3, Amd-ps3, Ctla2a, Fosb, Cartpt, Tmprss7, Mchr1,
Arc, Dgkg, Selenom, Fam131a, Stac2, Gm13889, Sec11c, Cyb5r1, Necab1, Pitpnm1, Dgkk, Cckbr, Cd247, Glb1, Gm12112, Gpr26, Gm21811, Kcnip2, Cbarp, Lars2, Fbxl16, Plk3, Skor1, Csrnp1, Hid1,
Gm15843, Arhgap36, Gm43712, Cyth4, Pip5kl1, Spred3, Nt5dc3, Osbp2, Arhgap23, Nfil3, Rpl15-ps3, Hcrtr1, Sclt1, Gm12389, Sec24d, Iqsec3, Fam13c, Rreb1, Gpx3, Rasgrf1, Fos, Slc45a1, Iah1, Per1, Rel,
Rspo1, Bdkrb2, Nr4a1, Gm5835, Junb, Pou4f1, Pou4f2, Chac1, Trpv2, Cpne7, Akain1, Gm18588, Hoxd8, Gm3164, Slc7a1, Slc7a3, Asns, Tnip2, Gm45062, Trim17, Gm28437, Nms, H2ac23, Sertad1, Vip, Gldn,
Gm7332, Gm6501, Rps2-ps2, Camkv, Cacna2d1, Sms-ps, Hivep1, Sgsm2, Hoxc6, Nab2, Syt5, Rtl1, Gpnmb, Akr1b8, Entpd4, Ogfod2, Trim66, Dlk1, Ell2, Ptgs2, Spred2, Creb3, Dusp5, Spata31g1, Fam149a,
Cacng3, Stk40, Gm2877, Zmym6, Tmem163, Stx11, Gem, Dok5, Pdlim3, Peg10, Gm6055, Cdk5rap3, Gm11560, Lcp2, Oprm1, Hoxb9, Gm6136, Arhgef33, Egr4, Rps13, Ptprn, GM21839, Gm8258, Mtus2, Cars1,
Sh3bp5l, Pcsk1, Phox2a, Atf3, Srxn1, Gm3043, Zim1, H13, Ovgp1, Gpr3, Bltp3b, Faxc, Duxbl1, Begain, Gm2810, Gm12070, Dda1, Stk32c, Srp54a, AI413582, Ppp1r15a, Gm10705, Tacr3, Rrad

Down-regulated or lower (250):
Gm6187, Nde1, Cdc20, Flvcr2, Frem2, Bmp1, Fgfbp3, Spata6l, Ptgfrn, H2ac11, Cfap184, Gpr37, Pdlim2, Frem1, Arpc1b, Ybey, Tmem98, Gas2l3, Nherf1, Mcm6, Gpx8, Cd244a, Mis18bp1, Pals1, Ugt8a,
Tmpo, Lfng, Itgb5, Sfrp1, Gm3264, Lrriq1, Hoxb5, Adamtsl1, Syt2, Mylip, Polq, Col11a1, Tal1, Gm973, Bhlhe22, Ccne2, Bche, Pls3, Apcdd1, Col4a5, Tapbp, Gm20547, Bub1, Snrpb, Tpx2,
Prrx1, Ptpn13, Ncapg, Tmem132c, Top2a, Tpm3-rs7, Plxnb3, Lman1, Ccnb2, Tmem125, Nnat, Kif11, Cetn2, Eya4, Magt1, Gm9234, Gm10251, Pcx, Hadhb, RP24-345M16.4, Cnp, Fam184b, Sdk1, Pole, Rph3a,
Rrm2, Cbx3-ps6, Aspm, Sulf1, Bcan, Edil3, Cacna2d3, Lrrc1, Rcn1, Hmgb1, Foxd3, H3f3c, Foxj1, Sft2d1rt, Ifit3, Pclaf, Esrrg, Ect2, Ugp2, H3c8, Padi2, Strip2, Dchs2, Zfp968, St3gal4,
Glra2, Apod, AC152063.15, S1pr1, Smc1a, Spon1, Vxn, Ctsd, Etv1, Dnah7b, Pdgfra, Cldn11, Nxph1, Col6a3, B3gnt5, Ccna2, CAAA01147332.1, Srebf1, Usp1, Eif2ak2, Col25a1, Plagl1, Fkbp9, Slit1, Pdzrn4,
Itga7, Mag, Pax5, Vps13a, Fignl1, Pbk, H2bc12, Gldc, Specc1, Cnksr3, Sox1, Chaf1a, Mgst1, Cyp26b1, Casp12, Acsbg1, Npl, Ccdc3, Agfg2, Bcorl1, Gpr139, Mcts2, Cdca2, Igfbp2, Serpine2,
Mbp, Lmo3, Cat, Actl6a, Aif1l, Nek2, Spef2, Rp1, Metrn, Hoxc4, Tnc, Sass6, Per3, Crim1, Mlc1, Melk, Gask1b, Mpdz, Enpp2, Hhip, Adamts4, Mobp, Grik3, Mme, Timp3,
Dhfr, Cdk1, Scd1, Gm9816, Tfrc, Plp1, Fgfrl1, Rorb, Sp9, Evx2, Dipk2a, Mest, Fam181b, Anln, Itgav, Knstrn, Tacc3, Enpp6, Megf11, Cdca8, Esco2, RP23-277H6.2, Kansl2-ps, Cimip2a, mt-Nd3,
Cdkn2c, Hoxa5, Prim2, Tns3, Cbln2, Pkd2l1, Gjc3, Nos1, Ttyh2, Slc6a1, Foxp2, Adam1a, Kit, Ccnf, Clspn, Dbp, Golm1, Hdc, Angptl2, Nkx6-2, Brpf1, St18, Capn6, Sgce, Kctd12,
Irf3, Ccdc34, Slc25a18, Mcm3, Mid1ip1, Otp, Cdca3, Spag5, Col4a6, Nusap1, Tanc1, Selenop, Ppp1r3c, Gm13461, H1f5, Spc25, Cemip2, Notch3, Ccnb1, Epb41l2, Mlf1, Prps2, Nuf2, Gm15387, Fhdc1

Study: GSE141599
